Gene list: CRCGN015_MCF10A.TP53.M_24H:N23
Species: Homo sapiens
Database: Harmonizome dataset Carcinogenome Chemical Perturbation Carcinogenicity Signatures
Description: phenylephrine 33.93 um perturbation at 24 h in MCF10A.TP53.M (Carcinogenome)
Set type: small molecule perturbation
Association: gene-small molecule perturbation associations by differential expression of gene following small molecule perturbation
Measurement: gene expression by L1000 assay

Increased expression (29):
- CCP110 (centriolar coiled-coil protein 110)
- SNAP25 (synaptosome associated protein 25)
- NUCB2 (nucleobindin 2)
- ZMIZ1 (zinc finger MIZ-type containing 1)
- WIF1 (Wnt inhibitory factor 1)
- RALA (RAS like proto-oncogene A)
- ADRB2 (adrenoceptor beta 2)
- CNRIP1 (cannabinoid receptor interacting protein 1)
- CCNF (cyclin F)
- NOSIP (nitric oxide synthase interacting protein)
- LGMN (legumain)
- PKIG (cAMP-dependent protein kinase inhibitor gamma)
- MID1IP1 (MID1 interacting protein 1)
- PLS1 (plastin 1)
- DEPDC1 (DEP domain containing 1)
- PECR (peroxisomal trans-2-enoyl-CoA reductase)
- ACTN4 (actinin alpha 4)
- MGST2 (microsomal glutathione S-transferase 2)
- HDAC7 (histone deacetylase 7)
- SMG5 (SMG5 nonsense mediated mRNA decay factor)
- PPA2 (inorganic pyrophosphatase 2)
- GNG12 (G protein subunit gamma 12)
- TMEM38B (transmembrane protein 38B)
- NUP58 (nucleoporin 58)
- RPS6KA1 (ribosomal protein S6 kinase A1)
- SV2B (synaptic vesicle glycoprotein 2B)
- CHSY1 (chondroitin sulfate synthase 1)
- SPTSSA (serine palmitoyltransferase small subunit A)
- BLTP3B (bridge-like lipid transfer protein family member 3B)

Decreased expression (45):
- CCNB1 (cyclin B1)
- MAPK13 (mitogen-activated protein kinase 13)
- PPP2R5E (protein phosphatase 2 regulatory subunit B'epsilon)
- COG7 (component of oligomeric golgi complex 7)
- TRAPPC3 (trafficking protein particle complex subunit 3)
- SGK1 (serum/glucocorticoid regulated kinase 1)
- EIF5 (eukaryotic translation initiation factor 5)
- LMBR1L (limb development membrane protein 1 like)
- LPGAT1 (lysophosphatidylglycerol acyltransferase 1)
- LRRC41 (leucine rich repeat containing 41)
- ACAA1 (acetyl-CoA acyltransferase 1)
- MRPS15 (mitochondrial ribosomal protein S15)
- TOR1A (torsin family 1 member A)
- FAM174B (family with sequence similarity 174 member B)
- PPP4C (protein phosphatase 4 catalytic subunit)
- GDPD3 (glycerophosphodiester phosphodiesterase domain containing 3)
- PODNL1 (podocan like 1)
- CALHM2 (calcium homeostasis modulator family member 2)
- TRMT2B (tRNA methyltransferase 2B)
- COMMD9 (COMM domain containing 9)
- DNAJC7 (DnaJ heat shock protein family (Hsp40) member C7)
- SMARCAL1 (SNF2 related chromatin remodeling annealing helicase 1)
- GZMM (granzyme M)
- RASL11B (RAS like family 11 member B)
- METTL22 (methyltransferase 22, Kin17 lysine)
- CERT1 (ceramide transporter 1)
- INTS14 (integrator complex subunit 14)
- COL8A2 (collagen type VIII alpha 2 chain)
- TTYH1 (tweety family member 1)
- TLE4 (TLE family member 4, transcriptional corepressor)
- JMJD4 (jumonji domain containing 4)
- WDR70 (WD repeat domain 70)
- ACP2 (acid phosphatase 2, lysosomal)
- KCNK2 (potassium two pore domain channel subfamily K member 2)
- RALGPS2 (Ral GEF with PH domain and SH3 binding motif 2)
- SLC2A10 (solute carrier family 2 member 10)
- BSDC1 (BSD domain containing 1)
- CNPY3-GNMT (CNPY3-GNMT readthrough)
- DNALI1 (dynein axonemal light intermediate chain 1)
- ZNF91 (zinc finger protein 91)
- RAP1B (RAP1B, member of RAS oncogene family)
- LOC102724594 (U2 small nuclear RNA auxiliary factor 1 like 5)
- ZNF611 (zinc finger protein 611)
- PTPRK (protein tyrosine phosphatase receptor type K)
- CD79B (CD79b molecule)
